# Klf6 (DataSet_11_067)

Organism: Mus musculus
Source: KnockTF
Method: differential expression after knockdown or knockout of a transcription factor or cofactor; direction is not given

Most changed genes, in the source's order (500):
Crisp1, F13a1, Gdf15, Prr9, Tgfbi, Hpx, Ly6e, Macc1, Slc43a3, Il5ra, Ecscr, Fst, Slc39a4, Ift70b, Rhox5, Heph, Mgam, Cldn3, Vat1l, Bex1, Havcr2, S100g, Fgf18, Uap1, Ca6,
Ablim3, Spa17, Vsig1, Gpr15lg, Ubxn2a, Ly6a, Crip1, Mcpt8, Slc44a3, Tagln, Mmp10, Smpdl3b, Cd68, Sec16b, Ifitm1, Serpine2, Ccl9, Fbln1, Plau, Stc2, Crip2, Wfdc2, Cmtm3, Ptgs2, Hoxa1,
Itgb8, Apoc2, Sox2, Akr1c18, Ereg, Ptpn22, Cdk19, Prkd1, Htra1, Gzme, Id2, Myo7b, Sertad4, Abhd3, Dll1, Slfn2, Dynap, Capg, Hsd17b2, Orm1, Dram1, Mctp2, Ppl, Sprr2i, Cpt1a,
Prl6a1, Tlcd2, Chrna1, Gstt1, Xdh, Pno1, Slc66a3, Cdc42ep3, Gjb2, S100a13, Stmn2, En1, Nrep, Nat8l, Prom1, Serpinb11, Dmrta2, Slc24a3, Isl1, Edn1, Samd9l, Satb1, Itm2a, Cxcl16, Mmp3,
Krt23, Casp12, Nr2f1, Avpr1a, Six1, Cbr2, Lyrm2, Ptgds, Slc22a4, Serpinb7, Mcam, Enpep, Cnn1, Gm19589, Bmper, Fam111a, Zfand4, Tmem86a, Atoh8, Isyna1, Hnmt, Nr1d1, Camsap3, Avil, Rab28,
Pkdcc, Sema4a, Gstm2, Aplp1, Ift70a1, Lcmt2, Mlph, Ffar4, Rgs16, Morn2, Sprr2h, Fgf21, Enpp2, Dlc1, Hmgn5, Bnip3, Tanc2, Bmp7, Sox11, Itih2, Prss23, Jam2, Ggh, Trim15, Rtn4rl1,
Fmn1, Galnt18, Ddc, Tinagl1, Ttc8, Tcstv2c, Cxxc5, Efemp1, Lsp1, Cdh17, Cdkn3, Lect2, N4bp2l1, C3, Adamts1, Il18rap, Prkaa2, Bmp2, Ephx1, Pgcka1, Zc3hav1l, Ndnf, Twist2, Fxyd3, Dsc2,
Timp3, Tcstv1a, Zdhhc2, Lrch2, Fam107a, Cox7a1, Itgb6, Cadps, Hmgcll1, Sytl2, Gchfr, Ripk3, Cttnbp2, Pstpip2, Thbd, B4galnt2, Pde9a, Wnt4, Sybu, Ctnnal1, Eea1, Tubb4a, Dmxl2, Bbs1, Dctd,
Serpinb8, Epcam, Arhgef26, Marveld2, Abtb3, Glrp1, Hoxb9, Sprr1b, Aqp9, Sult1c2, Cdkn2d, Tst, Afap1l1, Cep290, Ebf3, Epha5, Ocln, Rnf113a2, Nmnat2, Id1, Enpp1, Calml4, Dok1, S100a14, Adamts6,
Naip5, Kazald1, Serpinb1b, Ptprf, Ift54, Ifi204, Zfp422, Ckb, Slc37a3, Dbp, Ppbp, Flrt2, Lamb1, Lrrc8a, Cdkn1a, Sphk1, Cpne8, Tmem218, Cdsn, F2rl1, AF067061, Chn1, Nme5, Ndufaf1, Tor1b,
Vegfc, Lpl, Uchl1, Mki67, Zfp229, Akr1c13, Pgap1, Cyp2d22, Hgfac, Mest, Spsb4, Itgb7, Serpinf1, Iqgap2, Rbpj, Gda, Npc1, Tcf4, Otud1, Rnf182, Vip, Bcl2l15, Slc33a1, Ror1, Anxa13,
Hhex, Alox5ap, Gldc, Alb, S100a3, Tm4sf1, Triqk, Gtf2b, Gimap9, Dxz4, Arrdc4, Sptssb, Ppm1j, Slc17a1, Ltbp2, Pih1d2, Igsf11, Col3a1, Foxn1, Fndc4, Reep6, Fam117a, Ptger4, Tbc1d2, Unc119,
Tomm22, Metrnl, Eid2, Osr1, Eif4e3, Slco3a1, Zfhx4, Gja1, Znhit2, Rab27b, Flrt3, Gamt, Gusb, Lrp11, Smoc1, Mlf1, Has2, Krt80, Sncg, Pls1, Fam43a, Ngef, Il1rn, Celf4, Cdca7l,
Snx24, Celsr1, Il1rl1, Tspan17, Tenm4, St3gal5, Grem1, Mfsd6, Poglut1, Cftr, Mctp1, Dpcd, B4galnt4, Kprp, Pcdhb17, Ppp1r7, Il22ra1, Ildr2, Serpinh1, Leprot, Pon3, Cd276, Tspan15, Tor4a, Bbs10,
Sh3rf2, Ccl2, Ca12, Cachd1, Abhd2, Osbpl2, Akap12, Mims2, C1ra, Praf2, Lhx9, Ndrg2, Rasl11b, Pla1a, Klf6, Ca2, Tmem9b, Hoxb5, Smpd3, Sult2b1, Atraid, Ephx2, Abcb7, Sh3bp2, Smad6,
Pgf, Renbp, Spats2l, Ano1, Fam171b, Lad1, Slc2a2, Naip1, Plce1, Jag1, 9230114K14Rik, Pla2g4a, Mmachc, Cdhr5, Exoc3l4, Chsy3, Evc2, Col6a2, Ccbe1, Cntln, Dnajc12, Mpped2, Tmem181a, Kctd17, Dancr,
Gc, Arhgef16, Apbb1, Gabarapl2, Tspan13, Cideb, Lpar2, Lepr, Ca8, Tenm3, Cenpt, Serpinb1a, Alpl, Rab11fip5, AI467606, Gjb4, Tex264, Qsox2, Alg14, Nherf2, Nipa1, Mst1, Fkbp11, Smim1, Plscr2,
Stard10, Slco2a1, Srgap3, Cth, Mreg, Rps6ka6, Cpne2, Ccdc157, Tmem62, Gltp, Ndrg3, Scel, Ung, Lpcat3, Ift27, Paqr3, Pabpc4, Nbr1, Asgr1, Kbtbd7, Rad51, C4bp, S100a1, Tmem74, Slco4a1,
G0s2, Bhlhb9, Aqp5, Hck, Dmrt2, Tbx18, Dkk2, Habp2, Abca13, Dmbt1, Nrp2, Tmcc2, Hoxb3, Ctsw, Gjc1, Egr2, Prdx3, Nexn, Ccdc68, Cela1, Smagp, Hspb8, Smco4, Glod5, Pitpnc1,
Txndc9, Snca, Glis3, Mboat2, Phlda2, Hoxb6, Bmp6, Nudt18, Reck, Tfr2, Dnajc5, Nes, Cdx2, Gm5617, Cyp4f14, Pfn2, Pllp, Fam171a1, Acad11, Myl9, Mal2, Slc16a6, Pcolce2, Pilrb1, Adcy9
